Gene list: CPC006 RKO 6H-BRD-K08316444-0.629999995232
Species: Homo sapiens
Database: Enrichr library LINCS L1000 Chem Pert
Set type: genes differentially expressed after treatment with a drug or compound
Resource: https://clue.io/

Up-regulated or higher (90):
TCP11L1, CYP1A2, CPD, TAX1BP1, OR10J1, RAB11FIP2, DYNC1LI2, KLHL26, NPY, DTNA, BMP3, LILRB3, GATD3, PKLR, REEP4, HNRNPA3, ING1, HACL2, PSG1, FBXO9, TEX10, BAD, ZNF83, P2RY13, IFNA14,
ID4, INF2, PPP2R5D, CLCNKB, ASB8, GNA15, IGHMBP2, NPEPL1, SYNRG, POU4F2, JUN, TM4SF1, LMO4, CALCRL, MOG, HAVCR1, PYGL, NUDT18, KRT31, DBI, TCF20, ACVR1B, ZNF148, CYP2R1, CRCT1,
CAPRIN1, ULK2, PRDM5, MTCL1, QKI, CDKN3, IDS, NRXN2, ICAM2, FNDC3A, ZNF821, PMEPA1, HUNK, PLCE1, ZC3H7B, AFF1, ADA, WSB1, HTR5A, ALOX5AP, NRF1, GAPDH, TBC1D1, SOX11, GABPB1,
IGHM, NR4A3, RELB, SIRT3, ITGA4, WSB2, TJAP1, PRR14, CTSL, LMF2, PRR7, CXCR4, DDX4, WNT7A, PCLAF

Down-regulated or lower (62):
ABCD1 ACRV1 ADRB2 AMT AMZ2 APOC4 APOE APOOL ARHGAP15 ARHGAP25 ARHGAP28 ARPC2 ASB4 ASGR2 AURKA BICD1 C6orf62 CAPRIN2 CCNB1 CDC45 CDKN1A CEACAM5 CHN2 CIB2 COL8A1
CORO1A CRB1 CRISP1 DDR2 DEPDC5 DHRS2 DICER1 DNAJC4 DNPH1 DOK2 DPY19L2P2 DRD3 DSG2 ESS2 FAM120A FGF5 FOXJ3 GLP2R GNAS GOLPH3L GPATCH8 H2AC11 HADHB HCG4 HEMK1
IFNA2 IGL KNOP1 LPGAT1 NMT1 PSMC6 PUM2 PVRIG WDR26 ZNF586 ZSCAN18 ZSCAN2
